BRD-K02708799_GSK-1059615_A375_24_h_0.04_um
Homo sapiens, Harmonizome dataset LINCS L1000 CMAP Signatures of Differentially Expressed Genes for Small Molecules

Set type: small molecule perturbation
Association: gene-small molecule associations by differential expression of gene following small molecule perturbation
Measurement: gene expression by L1000 assay

Increased expression (104):
MSRB2 DDAH1 TIMP3 PPL RFC5 GALNT6 SYNM TPM2 ITM2A TMT1A S100P HEBP2 MMP2 CFLAR KCTD5 DENND2D FGFR3 MN1 NEB ZKSCAN1 GPRC5A MYBPC1 AZGP1 PDE4B FHL1
COL6A3 PDGFRL PRKCB TMSB15A MYO5C CRYBG1 FBLN1 NR4A3 SLC27A2 SLC11A2 CES2 BMP4 SYNE3 CNN3 ALDOA RBKS NETO2 UBR7 H2AC25 SH3BP4 CD55 TSPAN6 VCAN CAMK2N1 GREM1
NIPSNAP1 CFD TSPAN7 GPC1 GOLM1 NEBL COL1A2 ITM2C 1060P11.3 GRK5 IGFBP6 ASS1 LOC100272216 SHROOM2 TRIM2 ALDH6A1 ASPN EMP1 DEPTOR GPX3 CCN2 GALNT12 EIF5A MAP2K5 ACTA2
HOOK2 ST6GAL1 RUBCNL CYP1B1 PTP4A3 CRELD2 CPE CDKN1B ABCC6 SMYD3 PRAF2 WDTC1 HLA-B GRN PEG10 ME2 MAST4 ADH1B TCFL5 PLAC8 C14orf132 TCF4 SOX11 CXCL14 TM7SF2
HACD1 ANK2 BRD3 THBS2

Decreased expression (60):
ZFP36L2, SQSTM1, SLC39A8, RGS2, CD36, CTSZ, FXYD6, CDA, MRPS2, ENO1, TAGLN2, MUC4, ODC1, BICC1, LEF1, PIP, VDAC1, S100A12, ETFA, MAGEA6, CHI3L1, ALDOC, ABCG2, CLEC7A, CPM,
KRT14, MAGEA3, IGFBP1, MAGEA12, TM4SF1, BIRC2, ROBO1, TCF21, C7, ZMYM2, KCTD12, EPHA3, SNAI2, TYRP1, IL1R2, HSD11B2, PLK2, HMOX1, CA2, BCHE, C1QB, GRWD1, SERPINA1, GPM6B, FCN1,
PCDH9, CCL18, PRDX1, MPPED2, ACSL1, TNPO1, PLBD1, PTGDS, HSPA1A, C1QA
